Organism: Homo sapiens
Source: CM4AI KOLF21J CRISPRi Gene Perturbation Atlas, Harmonizome

Up-regulated genes (229):
SRXN1, PCLAF, AKR7A3, ABCA10, FKBP1C, LBX2, CMKLR1, SETD5, CAMK2A, C11orf91, FADS6, GGT5, C1orf232, VN1R1, QSOX2, C3orf80, MEI1, CLDN34, MS4A15, RNASEH1, MTO1, PCDHB15, HTR3E, CHTF8, TAF10,
SLC6A2, SLC25A31, SHOX, RHOH, COL15A1, GLYAT, NEGR1, WNT7B, TTC9C, APLN, XCR1, CATIP, PRPF4, CCDC42, KCNA6, KLF4, FBXL6, AANAT, USH1G, LRIT3, GMNC, SPDYC, NKX6-3, ZFP69B, TF,
P2RY11, TDRD6, GDAP2, BCO2, QRFPR, SEPTIN12, FAM186A, LAPTM5, GNAT2, PCDH19, MYH15, CACNA1F, TAFA3, PVALEF, PLAC8, SNN, CYP2E1, POMC, WAS, CELA3A, TMIGD3, UBE2NL, GUCY1A1, HIC1, NOTCH3,
CATSPER3, ZNF503, CEP295NL, C1QL2, MYT1L, GOLGA8R, SLC4A1, CTAGE4, TPPP, LRRC73, PNLIPRP1, MYL2, SIRPB2, ZNF396, FAM167B, OR56A1, IQCN, ANK3, CRYGA, MISP3, CYP3A43, C9orf50, PDC, C2orf78, C13orf46,
KLHL41, GALNT5, SSUH2, BCAM, PLET1, PTCH1, EDAR, CLIC5, SYPL2, HMGCLL1, IGSF22, H2AC7, PAX7, RIC3, TEKT2, H1-8, KCNE4, BMP3, FSAF1, FITM1, GPR78, BIRC3, CAPN11, RAG1, CD22,
OR2AT4, BRINP3, OAS3, CEACAM3, KLHL14, SYTL5, RWDD4, UNC50, VSTM1, EDN2, AGR2, CTRB1, TAF6L, PTPN22, WT1, HMG20B, ITIH2, FXYD2, IRX1, SH2D4B, HBZ, CPM, OVCH2, ICAM1, SCARF1,
TMEM184A, FBXO40, NPPA, BANF2, LYPD1, KLK11, FERMT2, KY, HACD4, MEMO1, PRTN3, AFDN, KLF1, TEX46, FPR1, VASP, OTUD6A, PARP1, CHGB, PCDHA3, SLC2A7, CD34, TBPL2, HS3ST6, SH3BGRL2,
GNAT3, KIF19, ADGRG3, WBP2NL, CD48, GSTM5, PRSS50, CRLF2, ANKRD33, SERPINC1, ZNF618, C6orf52, AASDHPPT, PTPN7, ABCC11, OR2AG2, PTX4, OR10G4, COL7A1, PITX3, C15orf62, ARHGAP20, GREM2, NWD1, SAG,
RUFY4, TTLL2, CIPC, PAK4, PWWP3B, TREX2, PEAK3, MEIKIN, SH3BGRL3, GALNT7, RNF183, TRAM2, FBLL1, APOH, SLC17A6, GPR20, TRPC5OS, UBXN10, KRT20, NPR3, SP140, EOMES, CD300LF, MLANA, AKTIP,
LKAAEAR1, RGPD6, NT5E, ZNF534

Silenced gene: MED23
